# CPC006 HCT116 6H-BRD-K17140735-11.1

Organism: Homo sapiens
Source: Enrichr library LINCS L1000 Chem Pert
Set type: genes differentially expressed after treatment with a drug or compound
Resource: https://clue.io/

Up-regulated or higher (185):
ABCA5, ACSF2, ADCY2, ADCYAP1, ADH5, ADRA2A, AHNAK, AK2, AKAP13, ALOX5AP, ANP32A, AP1M2, APEH, APMAP, APOE, AQP1, ARHGEF15, ARHGEF3, ARID4A, ARID4B, ARID5B, ARPC2, ASB4, ASIC2, ASMTL,
ASRGL1, ASXL2, ATG9A, ATP2B1, ATXN10, AZGP1P1, BAP1, BATF, BCL10, C5, CALM1, CAPZA2, CBFA2T2, CCDC144A, CCHCR1, CCL25, CCL5, CD86, CDC40, CDHR1, CDK13, CEP76, CFH, CHEK1, CLCNKB,
COBL, COL1A1, COL8A2, COQ8A, CREB3L1, CRLF2, CROCC, CTBP1, CTBP2, CTBS, CTSS, CTTN, DBH, DCAF10, DCTD, DKK3, DNAI2, DNASE1L1, DNMT3L, DPYSL3, DSG2, DTNA, DUSP5, DYNLT1, E2F3,
EBAG9, EDA2R, EDEM3, EDRF1, EHMT1, EP400, EPHA3, EPOR, EPS8L1, ERLIN1, ESR1, FAIM, FAM149B1, FBXL12, FNDC4, GAA, GABRB3, GAPDH, GDI2, GRAMD1B, GRTP1, GULP1, GYS1, GZMA, HAVCR1,
HEBP1, HEY1, HIGD2A, HLF, HLTF, HNF4G, HNRNPH2, HOMER2, HOXA1, HRC, HSD17B11, HSPG2, IDUA, IGF1R, IRS4, ITGB3BP, ITPR1, JPT2, JUN, KANSL2, KCNK1, KIF5C, MAIP1, MAP2K2, MAP2K5,
MEIS3P1, MNAT1, MPIG6B, MTMR7, MVB12B, NAXD, NBR1, NCR3, NOTCH1, NR3C1, PCGF2, PIGF, PKP3, PLCE1, PLEKHH3, PLS1, PLXDC1, PLXNA1, PLXNB1, PNLIPRP2, PODXL, POLD4, PPIL2, PRDM16, PRKAG2,
PRY, PTK2B, RARB, RBMX, REX1BD, RFPL2, RFX1, RNASEH2A, RPA2, RPL18, SLC22A1, SMC1A, SMIM8, SNCA, SOD2, SORBS3, SOX11, SQLE, SRPK3, SSTR3, STX1A, SYK, SZRD1, TBC1D1, TCERG1,
TKFC, UBE2C, UBOX5, UBQLN2, VAV3, VWA7, ZWILCH, ZWINT, ZXDB, ZXDC

Down-regulated or lower (49):
ACOT7, AGER, AHCYL2, ALDH6A1, ANK1, ANKRD2, API5, ARHGAP15, ASGR2, BHMT2, BRCA2, CDC20, CPNE6, CPOX, CSGALNACT2, DAXX, FAM120A, FAT1, FBXO5, FLJ11292, GABRR2, GALNT10, GTF2E2, HLA-DMA, IL13RA1,
KAZN, LINC01565, MAP4K4, MAPKAPK2, MTCL1, NCOA3, NPEPL1, NR4A2, NRAS, NUS1P3, OXCT1, PIP4K2B, PRDM2, RAB27A, RECK, RUVBL1, TRIB1, ZNF10, ZNF821, ZNF862, ZSCAN12, ZSCAN16, ZYX, ZZEF1
